# COL1A2

Organism: Homo sapiens
Source: CM4AI KOLF21J CRISPRi Gene Perturbation Atlas, Harmonizome

Up-regulated genes (183):
AARS1, ABCB4, ACSL5, ADGB, AGAP2, AKIRIN1, ALB, ANKRD66, ANXA13, APRT, ARMCX5-GPRASP2, ATOH7, AVP, AWAT1, BAG4, BMP3, BNC1, BTC, C17orf113, C1orf146, CAPN9, CATSPERH, CCDC17, CCDC170, CCDC195,
CCIN, CD93, CDC5L, CEACAM20, CEND1, CEP83, CERKL, CFAP119, CIMIP4, COLEC10, COPZ1, COX4I2, CPO, CRYBA1, CXCR6, CYP24A1, CYP27A1, DENND6A, DYNLL2, EBI3, EIF2S3B, EPB41L1, EVPL, EXOC2, EZHIP,
F2RL2, FAM135B, FAM216B, FATE1, FGF10, FMR1NB, FNDC10, FNDC9, FRG2C, FRMD8, FUT5, GALNT5, GOLGA6B, GPR179, GSDMA, HBZ, HEY1, HHATL, HIGD2B, HKDC1, HPR, HRH1, IGF2, IL40, INMT,
ITGB2, KBTBD4, KCNE1, KCNJ3, KCNJ5, KCNN4, KCNV1, LCP2, LDB2, LILRA5, LIPK, LY6K, MAG, MARCOL, MBOAT4, MFSD6, MRFAP1L1, MRPL16, MS4A13, MSX1, MTCP1, MUC20, MYH13, NAA11, NAT2,
NEURL3, NEUROD1, NKIRAS1, NUTM2F, NXPE4, OPRL1, OR52N5, OSR2, P2RX3, P2RY6, PADI4, PAFAH2, PCDHGB5, PCDHGC5, PDE7B, PI16, PI4K2A, PLA2G4D, PMS2, PPP1R14D, PRB1, PRPF8, PRRG1, PRSS21, PTPN22,
PYM1, RASAL3, RD3, REL, RFX6, RGCC, RGPD3, RPEL1, RSPH4A, S100G, SBSN, SCN3A, SETBP1, SH2D7, SLC22A7, SLC39A12, SLC46A3, SMARCD1, SMARCD3, SMIM45, SMTN, SPATS1, SPDYE2B, SPMAP1, SSUH2,
STK38, STRC, SV2C, TAS2R1, TAT, TBPL2, TEKT5, TENM2, TEX12, TGM6, TLE7, TMEM235, TMEM275, TMEM52B, TMIGD1, TMPRSS6, TPH1, TRIM15, TRIM63, TUBB4B, UFSP1, UGT2A1, UNC79, USP7, VCX3A,
WNT16, WT1, XCL2, ZAN, ZC3H11B, ZIC4, ZNF318, ZNF441
